Set: CRCGN008_HEPG2_24H:B12
Species: Homo sapiens
Database: Harmonizome dataset Carcinogenome Chemical Perturbation Carcinogenicity Signatures
Description: 2,4,5-trichlorophenoxyacetic acid 1.25 um perturbation at 24 h in HEPG2 (Carcinogenome)
Set type: small molecule perturbation
Association: gene-small molecule perturbation associations by differential expression of gene following small molecule perturbation
Measurement: gene expression by L1000 assay

Increased expression (30):
CHMP6, ST3GAL5, GPER1, P4HTM, INPP4B, NOTCH1, PPARG, SFTPB, ABHD6, SSBP2, HLA-DRA, PAF1, CDCA4, TIAM1, CYBC1, NMU, CHN1, ELL2, PMVK, PHC2, IL33, APBB2, FUT8, ZNF589, LMO3,
AHNAK2, HAMP, GPX3, ID1, PCYT2

Decreased expression (29):
- LDHD (lactate dehydrogenase D)
- OXA1L (OXA1L mitochondrial inner membrane insertase)
- DSG2 (desmoglein 2)
- CCNB1 (cyclin B1)
- IARS2 (isoleucyl-tRNA synthetase 2, mitochondrial)
- TRIB3 (tribbles pseudokinase 3)
- PCNA (proliferating cell nuclear antigen)
- NT5DC2 (5'-nucleotidase domain containing 2)
- ZDHHC6 (zDHHC palmitoyltransferase 6)
- ADI1 (acireductone dioxygenase 1)
- HMG20B (high mobility group 20B)
- HLA-DMA (major histocompatibility complex, class II, DM alpha)
- ALDH1A1 (aldehyde dehydrogenase 1 family member A1)
- NR2F6 (nuclear receptor subfamily 2 group F member 6)
- RBM15B (RNA binding motif protein 15B)
- DHRS7 (dehydrogenase/reductase 7)
- SLC2A6 (solute carrier family 2 member 6)
- WASHC4 (WASH complex subunit 4)
- RRP12 (ribosomal RNA processing 12 homolog)
- ABHD10 (abhydrolase domain containing 10, depalmitoylase)
- IMPDH1 (inosine monophosphate dehydrogenase 1)
- ANKRD11 (ankyrin repeat domain 11)
- NRIP1 (nuclear receptor interacting protein 1)
- GCSH (glycine cleavage system protein H)
- RIC3 (RIC3 acetylcholine receptor chaperone)
- SLC25A28 (solute carrier family 25 member 28)
- RSPH10B2 (radial spoke head 10 homolog B2)
- POLR2J3 (RNA polymerase II subunit J3)
- IDH1 (isocitrate dehydrogenase (NADP(+)) 1)
